# DAPT 5311272 rat GSE31668 sample 2648

Organism: Rattus norvegicus
Source: Enrichr library Drug Perturbations from GEO
Set type: genes differentially expressed after treatment with a drug or compound
Resource: http://www.ncbi.nlm.nih.gov/geo/

Up-regulated or higher (284):
A2m, Abca1, Abca8a, Abcb1a, Abcb1b, Abcc4, Abcc9, Acad11, Acer2, Ackr3, Ackr4, Acp5, Acvr2a, Adam15, Adamts15, Adamts5, Adcy8, Add3, Adh7, Adm, Akr1b15, Akr1c19, Akr1c8, Alcam, Aldh2,
Aldh3a1, Aldh4a1, Amdhd2, Ampd3, Angptl4, Anpep, Aox1, Ap1s2, Areg, Arhgap12, Atp6v0a1, Avpr1a, Baiap2, Bid, Bmp2, Btg2, C1r, C1s, C3, C4a, Casp1, Casp3, Ccl20, Cdh11, Cdh13,
Cdkn1c, Cebpb, Cfh, Chn2, Cidea, Clu, Col15a1, Col23a1, Col6a3, Coro6, Cotl1, Cox6a2, Cp, Cped1, Crym, Csrp2, Cxcl1, Cxcl12, Cyp1a1, Cyp4b1, Dapk1, Dcn, DDIT4L2, Dmbt1, Dnajc12,
Dock11, Dpp7, Dtx3l, Dusp5, Dusp6, Efemp1, Endou, Enpep, Enpp3, Entrep1, Etl4, Etv1, Eva1c, Fabp3, Fam117a, Fam171b, Fam20c, Fam25a, Fbxl22, Fgf7, Fgl2, Fhod3, Flrt3, Foxa2, Frrs1,
Fyn, G0s2, Gabra2, Gadd45a, Gbp2, Gcat, Gda, Gdf15, Ghr, Glb1l, Glud1, Gnai1, Gpc3, Gpm6a, Gpnmb, Gpr146, Gpr37, Gpr88, Helt, Hjv, Hpse, Hs3st1, Hsd11b1, Htr1f, Id4,
Idh2, Ifitm1, Igf2r, Igfbp4, Igfbp6, Igtp, Il1r2, Insig1, Itga3, Itga7, Itgb3, Jak2, Kcna4, Kcns3, Kng2, Lama2, Lama5, Lcn2, LOC102551963, Auts2, LOC100365207, LOC100912205, LOC100912383, LOC100912981,
LOC363306, Tcim, C5h8orf88, Lpl, Lrrc39, Lrrc75a, Lrrc8b, Mafb, Maoa, Map3k7cl, Map3k8, Me2, Mef2a, Meox2, Coxfa4l3, Ifgga2l1, Vsir, Mgmt, Mgst1, Mgst2, Mindy2, Mki67, Mlana, Mmp15, Mro,
Mt1a, Mt2, Mtus2, Nabp1, Nbl1, Ndrg1, Necab1, Nostrin, Nptx1, Npw, Nradd, Nrxn1, Ntf3, Ogfod3, Oplah, Orc4, Osbpl8, Osr2, Parp9, Pcdh18, Pcdh19, Pcdhb13, Pcsk1, Pdgfd, Peli2,
Penk, Phospho1, Pkhd1l1, Plekha6, Plin4, Podn, Podxl2, Pparg, Ppp2r2b, Prkar2b, Prr15, Ptger3, Ptgs1, Ptn, Ptpre, Ptprg, Rasd1, Rbpj, Rcan2, Rerg, Rgcc, RGD1309362, Qpct, RGD1565629, LOC100911864,
Rgl1, Rgs6, Rpp25, Rrad, Rragd, RT1-CE5, Runx1t1, Sat2, Selenop, Sema3b, Sema3d, Sema6a, Sema6d, Serpina3n, Serpinb2, Serpinb7, Serping1, Sesn2, Sfrp2, Sgca, Sh3glb2, Slc16a7, Slc28a2, Slco3a1, Slfn9,
Slfn2, Smpdl3a, Sowahc, Sox4, Spon1, Srebf1, Sting1, Svep1, Tbl1xr1, Tcn2, Tesc, Tgfbi, Thsd7b, Tinagl1, Tlr2, Tm4sf4, Tmem106a, Tmem158, Tmem176b, Tmem62, Tnfrsf25, Tnfsf13, Trim63, Uap1l1, Vat1,
Vav3, Vcam1, Vegfb, Vegfd, Vnn1, Wdfy1, Wnt5a, Zbtb41, Zfp395, Zfp467

Down-regulated or lower (315):
Aard, Abi3bp, Acan, Acta2, Actn1, Ada, Adamtsl2, Adamtsl4, Adarb1, Adgrg2, Adgrg6, Adrb3, Afap1l2, Agpat5, Ahcyl1, Aldh1a1, Aldh1a2, Amacr, Amigo3, Angptl2, Ankrd1, Anxa8, Apoc3, Arhgap24, Arhgap44,
Armcx4, Aspa, Aspn, Atp1b1, Bace2, Baiap2l1, Bmp4, Bmper, Brinp2, C1qtnf3, Ca3, Cadm4, Capn6, Ca9, Cav1, Ccdc3, Ccl2, Ccl7, Ccn3, Ccna2, Ccnb2, Cdc50b, Cdca3, Cdh10, Cdk1,
Ceacam1, Cemip, Cercam, Cfap100, Cftr, Chst10, Cilp2, Cks2, Clec11a, Clmp, Cmklr1, Cmtm5, Cmtm7, Cnksr3, Cnmd, Cnp, Col11a1, Col18a1, Col27a1, Col2a1, Col5a3, Col9a1, Col9a2, Col9a3, Comp,
Cox4i2, Cox6b2, Creb3l2, Creb5, Crip1, Crispld2, Crlf1, Csgalnact1, Ctf1, Cttnbp2, Cybrd1, Cyp26b1, Cytl1, Dact1, Ddah1, Depdc1, Dok1, Drc3, Dusp14, Dync1i1, Edn1, Egln3, Ehd3, Eln, Enpp1,
Epb41l3, Eps8l1, Erg, Errfi1, Espl1, Exo1, Ext1, Fam107a, Fam13a, Fam89a, Fap, Fblim1, Fbln2, Fgf18, Fgfr3, Fgfrl1, Fkbp1b, Fndc1, Fntb, Fstl3, Fzd8, Gadd45b, Galnt3, Gask1b, Gfap,
Gfpt2, Gja4, Gls2, Glt8d2, Gmppb, Gng3, Got1l1, Gpr12, Gpsm2, Gramd1c, Grb14, Grem1, Gucy1b1, Hils1, Hapln1, Has2, Hmcn1, Hmmr, Hr, Hspa1a, Hspa1b, Hspa2, Ifitm10, Igfbp2, Il17b,
Il17ra, Il1rl1, Il6, Irak2, Jade3, Kcnk6, Kcnma1, Kif26b, Kirrel3, Klhl40, Knstrn, Lcat, Ldlrad4, Limch1, Lims2, Lingo1, Lmcd1, C8h11orf87, LOC102551114, LOC100364311, LOC100910973, Cfap300, LOC683751, Clec2d2l2, Lox,
Loxl3, Lsp1, Ltbp4, Lurap1l, Mall, Map2, Matn3, Megf6, Mfap4, Mgarp, Arxes1, Mia, Mme, Mmp3, Mmp9, Mpped2, Mrap, Ms4a7, Mtss2, Myct1, Myh14, Myl9, Nap1l5, Ndrg2, Nebl,
Nedd9, Nefm, Neu1, Nid2, Nox4, Npr3, Nuak2, Nuf2, Olfml2b, Olr1, Orm1, Osgin2, P2ry2, P4ha3, Pak1, Palmd, Panx3, Papss2, Pclaf, Pcolce2, Pde4b, Pdgfa, Pdgfrl, Pdlim4, Pdzrn3,
Phldb2, Pimreg, Pkdcc, Pkp1, Pla2r1, Plagl1, Plat, Plce1, Plekhb1, Plekhg2, Plk4, Pmepa1, Podnl1, Postn, Ppp1r36, Prc1, Proser2, Prr5, Prss35, Psd3, Ptgds, Ptges, Ptp4a3, Pxdc1, Rai14,
Rap1gap2, Rasl11b, Rassf3, Rassf4, Rbp1, Rcsd1, Rflna, Rflnb, Ecrg4, Garre1, Rgs17, Rin3, Rnf113a1, Rnf144a, Rrm2, S100b, S1pr3, Sack1d, Scn1a, Scrg1, Scx, Sdc1, Sec16b, Serpine1, Sertad4,
Sgpp1, Sh2d4a, Sidt2, Six4, Slc25a25, Slc29a1, Slc2a13, Slc45a1, Slc6a6, Slc7a3, Smoc1, Spta1, St3gal6, St6gal1, Syt8, Tafa5, Tagln, Tbc1d10a, Tcf7, Tcfl5, Tenm3, Tgfa, Tgfb3, Thy1, Timp3,
Tle1, Tmem100, Tmem45a, Tnfaip6, Tnn, Tpst2, Trpv4, Tspan18, Ube2c, Uchl1, Vwa1, Wfdc1, Wif1, Wwp2, Zdhhc2

Study: GSE31668
